Organism: Homo sapiens
Source: Enrichr library LINCS L1000 Chem Pert
Set type: genes differentially expressed after treatment with a drug or compound
Resource: https://clue.io/

Up-regulated or higher (89):
- ABCD3 (ATP binding cassette subfamily D member 3)
- AKAP13 (A-kinase anchoring protein 13)
- ARID4B (AT-rich interaction domain 4B)
- ATP6V0E1 (ATPase H+ transporting V0 subunit e1)
- B9D2 (B9 domain containing 2)
- CAPN10 (calpain 10)
- CARD8 (caspase recruitment domain family member 8)
- CCP110 (centriolar coiled-coil protein 110)
- CDC14A (cell division cycle 14A)
- COCH (cochlin)
- COL4A3 (collagen type IV alpha 3 chain)
- DIO3 (iodothyronine deiodinase 3)
- DNAJC6 (DnaJ heat shock protein family (Hsp40) member C6)
- DNM1L (dynamin 1L)
- DNMT1 (DNA methyltransferase 1)
- DUSP6 (dual specificity phosphatase 6)
- HNRNPA3 (heterogeneous nuclear ribonucleoprotein A3)
- HUNK (hormonally up-regulated Neu-associated kinase)
- HUS1 (HUS1 checkpoint clamp component)
- ID4 (inhibitor of DNA binding 4)
- IDS (iduronate 2-sulfatase)
- IDUA (alpha-L-iduronidase)
- IER3IP1 (immediate early response 3 interacting protein 1)
- IGF1R (insulin like growth factor 1 receptor)
- IGHM (immunoglobulin heavy constant mu)
- IL22RA1 (interleukin 22 receptor subunit alpha 1)
- IL27RA (interleukin 27 receptor subunit alpha)
- JUN (Jun proto-oncogene, AP-1 transcription factor subunit)
- KAT8 (lysine acetyltransferase 8)
- KCNJ12 (potassium inwardly rectifying channel subfamily J member 12)
- KDM4A (lysine demethylase 4A)
- KIAA0509
- KRT31 (keratin 31)
- KRT5 (keratin 5)
- L1CAM (L1 cell adhesion molecule)
- LAMA2 (laminin subunit alpha 2)
- LILRB3 (leukocyte immunoglobulin like receptor B3)
- LIMK2 (LIM domain kinase 2)
- LMO4 (LIM domain only 4)
- MAGOHB (mago homolog B, exon junction complex subunit)
- MAP4K5 (mitogen-activated protein kinase kinase kinase kinase 5)
- MAPKBP1 (mitogen-activated protein kinase binding protein 1)
- MSX1 (msh homeobox 1)
- MTMR4 (myotubularin related protein 4)
- NPEPL1 (aminopeptidase like 1)
- NPRL3 (NPR3 like, GATOR1 complex subunit)
- NPTN (neuroplastin)
- NQO2 (N-ribosyldihydronicotinamide:quinone dehydrogenase 2)
- NR2E3 (nuclear receptor subfamily 2 group E member 3)
- NR4A3 (nuclear receptor subfamily 4 group A member 3)
- NRP1 (neuropilin 1)
- NRXN2 (neurexin 2)
- OAZ2 (ornithine decarboxylase antizyme 2)
- OR1D2 (olfactory receptor family 1 subfamily D member 2)
- PATJ (PATJ crumbs cell polarity complex component)
- PKLR (pyruvate kinase L/R)
- PNOC (prepronociceptin)
- PPFIBP2 (PPFIB scaffold protein 2)
- PPIA (peptidylprolyl isomerase A)
- PRDM5 (PR/SET domain 5)
- PRLR (prolactin receptor)
- PRMT8 (protein arginine methyltransferase 8)
- PRPF18 (pre-mRNA processing factor 18)
- PRPF4 (pre-mRNA splicing tri-snRNP complex factor PRPF4)
- PRR14 (proline rich 14)
- PTGDR (prostaglandin D2 receptor)
- PTPN22 (protein tyrosine phosphatase non-receptor type 22)
- RADX (RPA1 related single stranded DNA binding protein, X-linked)
- REEP4 (receptor accessory protein 4)
- RPA1 (replication protein A1)
- RREB1 (ras responsive element binding protein 1)
- SMYD3 (SET and MYND domain containing 3)
- ST8SIA3 (ST8 alpha-N-acetyl-neuraminide alpha-2,8-sialyltransferase 3)
- SYNRG (synergin gamma)
- TALDO1 (transaldolase 1)
- TANC2 (tetratricopeptide repeat, ankyrin repeat and coiled-coil containing 2)
- TAPBPL (TAP binding protein like)
- TCF12 (transcription factor 12)
- TCF20 (transcription factor 20)
- TCF3 (transcription factor 3)
- TEAD3 (TEA domain transcription factor 3)
- TIMP3 (TIMP metallopeptidase inhibitor 3)
- TM4SF1 (transmembrane 4 L six family member 1)
- TM6SF1 (transmembrane 6 superfamily member 1)
- UBAP2L (ubiquitin associated protein 2 like)
- WNT7A (Wnt family member 7A)
- WSB2 (WD repeat and SOCS box containing 2)
- XK (X-linked Kx blood group antigen, Kell and VPS13A binding protein)
- YIPF1 (Yip1 domain family member 1)

Down-regulated or lower (45):
ABHD2, ACAP1, ACRV1, ADGRB3, ANKRD12, ARG2, ATXN7L1, B3GALT1, BAHD1, BTC, C6orf62, CALM1, CAPRIN2, CASKIN2, CCND3, CD81, CEBPE, CEP135, CEP83, CGGBP1, CHI3L1, CIB2, CLN3, COL11A2, COL8A1,
CORO1A, CPNE6, DHRS2, DNAJC4, EPB41L1, ERAP1, ESS2, GBE1, GBX2, GCAT, HCG4, HNRNPH2, HTR3B, NOLC1, PTK2B, SEC22B, SKIC2, SLC25A16, TIMELESS, ZNF586

Gene set: CPC014 A549 24H-s1035-10.0
